Gene list: CRCGN016_MCF10A.WT.HP_24H:H10
Species: Homo sapiens
Database: Harmonizome dataset Carcinogenome Chemical Perturbation Carcinogenicity Signatures
Description: diallyl phthalate 99.45 um perturbation at 24 h in MCF10A.WT.HP (Carcinogenome)
Set type: small molecule perturbation
Association: gene-small molecule perturbation associations by differential expression of gene following small molecule perturbation
Measurement: gene expression by L1000 assay

Increased expression (11):
- KLHL21 (kelch like family member 21)
- TIMM22 (translocase of inner mitochondrial membrane 22)
- IKBKE (inhibitor of nuclear factor kappa B kinase subunit epsilon)
- CDKN1B (cyclin dependent kinase inhibitor 1B)
- TXNL4B (thioredoxin like 4B)
- CENPE (centromere protein E)
- MMP1 (matrix metallopeptidase 1)
- BAMBI (BMP and activin membrane bound inhibitor)
- KAT7 (lysine acetyltransferase 7)
- PDLIM1 (PDZ and LIM domain 1)
- CRELD2 (CRELD disulfide isomerase 2)

Decreased expression (9):
BAG3, BAD, CIAPIN1, PTK2, ARID4B, BASP1, ACAA1, LOC114841035, SNRNP35
